HCoV-EMC2012_0Hour_23631916_GSE45042
Homo sapiens, Harmonizome dataset GEO Signatures of Differentially Expressed Genes for Viral Infections

Study: GSE45042
Link: http://www.ncbi.nlm.nih.gov/geo/query/acc.cgi?acc=GSE45042
Set type: virus perturbation
Association: gene-virus associations by differential expression of gene following viral infection
Measurement: gene expression by microarray

Increased expression (300):
NOD1, ANKZF1, CALCOCO2, CMTM3, APMAP, RWDD2A, TNFRSF11A, RAP1GDS1, SLC9D1, COX4I1, ADGRF1, TM7SF3, SPPL2B, STYXL1, QRSL1, SLC25A5, PTPN18, STRA6, GEMIN4, HILPDA, GLO1, RILPL2, RPS21, DSEL, MANBA,
TNFSF10, RABGAP1L, HLA-DRB1, LRRC18, RHBDD1, MAP2K6, HMMR, MEPCE, MOB3B, XRCC5, C3orf52, GP6, SSU72, KCTD10, TBC1D9B, DDX54, RRAGA, PPM1D, MINDY1, OR6K2, LCMT2, DEGS1, NMRK1, SERPINA5, MCM8,
ENOSF1, ISCA2, WASHC4, LRRC14, CYFIP1, IST1, EZH2, CDH6, OIP5-AS1, ERP27, KCNJ15, SLC25A12, ETF1, TSPAN6, CWF19L1, HADH, NIF3L1, OFD1, STK26, EPN3, HIP1R, ZNF433, YY1AP1, NHSL3, ELP4,
ZMIZ2, OGFOD3, ZNF17, BID, TRIQK, DRAM1, HOMER1, CTPS2, PBX1, CHCHD2, JAK2, AMT, BAG3, HABP4, IL12RB1, DEAF1, RBM18, LRRC37B, SRD5A3, DCLRE1B, RPSA, NRL, SP110, MPZL1, RGS2,
PEX19, TBC1D1, CRYM, MAEA, SLC35D1, KCNK6, PPIA, ERCC6L2, NGEF, PCNP, RPA2, RNF8, MCPH1, THADA, PAAF1, PAQR7, BHLHA15, NAPEPLD, ANKRD18CP, UBAC2, FBXO42, SHISA5, HTATIP2, SLC27A1, TIMM23,
LARP6, ACHE, DTYMK, RAB32, RSPH14, RAB26, GSTM3, LILRB4, MTRNR2L6, THG1L, NSDHL, HSPA8, H3-3A, IMPA2, CRYBG1, UBQLN1, HTATSF1, AP1G1, C1orf198, ZKSCAN3, RFFL, ANKRD23, CYREN, MIR497HG, UMPS,
STING1, NUDT22, SLC44A2, PAGR1, EEF1A1, AASS, MAP3K13, ZNF419, DANCR, PRXL2A, PLA1A, EFEMP1, POLR3C, ABAT, ZNF623, LOC100128843, PDE4A, ZNF70, FKBP1B, CETN1, CDC50B, GINS2, PPFIBP2, ZBTB7C, PUS3,
ANXA13, CLK3, REL, UBC, XPO6, B4GALT2, MMS19, MPC2, TUBA1B, TRABD, PLK3, C6orf58, SUCLG1, USP7, HPS1, CYBC1, IDH1, PHOX2A, IMP3, PNRC1, TMEM183A, IRAG1-AS1, GSPT1, PSKH1, RNASET2,
DPH5, ZBED8L, MLH3, RASAL2, CASP5, POLE4, RNF149, SERPINA4, SLC25A35, DORIP1, EPOP, DTX4, GTF3C4, AFG3L2, POLR1C, STOX2, GOLPH3L, PPP2CB, PUSL1, RETREG2, SPATA7, PRPSAP1, DRG1, AMH, TK2,
KIFAP3, LOC157562, PIN1P1, MICB, BCR, SSPN, PSMD3, LOC100287015, MST1, ABCA3, PARVA, CRLS1, FAM120C, COMMD9, EXPH5, ASPRV1, ENDOD1, NKAIN1, ATP1A4, DHRSX, PCNX3, SLC25A26, USE1, SMC6, RAB15,
SMARCAD1, PPP2R3C, ACSM3, ACVR2B, SMARCE1, DPYSL2, LDHA, TTC38, LAT2, CTF1, FOXD2, ARL3, UBE2J2, TRMT2A, ZNF845, BTAF1, IGFBPL1, NOSTRIN, TRIP12, TPI1, OSBPL2, GP1BA, THEMIS2, RPL19, AHSG,
RHEBL1, IFT172, NUAK1, SKAP1, USP31, NAXD, DEPP1, PPY, HCN4, TXNDC12, RFTN1, XPNPEP1, CAPN2, CASP1, SLC43A2, DOCK4, RNF217, AKR7A2, P4HA2, TP53I3, FOSB, CARD19, RCBTB2, ZZZ3, GUCY1A1

Decreased expression (300):
MCL1, MALAT1, PTK2, CNN2, C4BPA, NEK2, LINC00312, SUZ12, TRIM38, VTI1B, ERLEC1, COP1, WIPF2, KDELR2, H3-5, PELI1, DNTTIP2, TPM1, UBE4B, RAB5A, CUL4A, UGT2A1, PUM2, UQCC6, STAG2,
SRRM1, MOCS2, FOXP1, KIF1C, FUT8, CLDN1, FAM135A, MAP3K7, BECN1, RARRES1, GDA, KLF5, USP3, AASDH, GLUD1, ACTR3, SUPT16H, ATP1B3, SEC61B, SFSWAP, HNRNPK, EXOSC7, CHFR, SYNCRIP, API5,
IARS1, DNAJB11, ERRFI1, ITGB1, PPP1R12A, DPY30, GGA3, IL13RA1, KIAA1143, C12orf56, PGRMC2, ARL6IP1, UBA5, RPP40, UBE2L3, EIF4A1, LRP8, ZNF146, PAWR, ZNF362, DDX3X, CPAP, PLA2G12A, CANX, ZNF302,
ELOVL7, HLTF, RAB21, ATP6V1D, MLLT3, AP1S3, YWHAQ, ARHGAP5, IL18, KRTCAP3, ZMAT1, ACLY, TLK1, LUC7L, SRSF7, IFIH1, DAAM1, PSMA4, RUMY4, MEFV, CHURC1, YTHDF2, LRRC8D, TBCA, ADSS2,
ABI1, E2F7, NUSAP1, PSMD11, CDC5L, GOLGA2, AP3M2, CRKL, IK, MAT2A, HNRNPC, FAM111B, PRKDC, CMTM8, RPL39, ANXA1, SUDS3, SF1, SDCCAG8, LOC100506990, CA2, NOP10, SDAD1, SLC35F5, DEPDC1,
PRRC1, RNF111, PRRC2C, EIF4B, CEP63, NIPBL, MAPK1IP1L, CPEB4, CAMK2D, AMBRA1, RPL22, RBM39, MAGT1, WIZ, IFIT5, TSG101, VDR, DCTN6, APOBEC3C, ATP11A, SCO1, GLRX5, PLGRKT, NUCKS1, RBBP6,
METTL2B, FOXN2, LEPROT, EXOSC2, ATP5PO, TPD52, KCNK15, UBE2G1, TAF2, SRSF4, IFT38, ERH, RP9P, TMEM42, SULT2A1, ATF6, B4GALT5, UIMC1, GABPB2, UHMK1, ANKRD49, LYSMD2, AIRIM, GTSF1, BBC3,
HNRNPL, IL20RB, MORF4L2, RNF44, AGGF1, LTO1, GOLM2, F3, CXCL5, ARAP2, NUDT21, TMEM170A, FANCE, DDX6, STT3B, MGST2, PPP1CC, PMAIP1, TMEM150A, NDUFA12, TRAPPC3, TSEN2, SETD7, PPFIBP1, DNAH14,
TCF12, ARMC1, ACYP1, TMTC3, SPINT2, ZFC3H1, CHST12, PLEKHA7, METTL14, MRPL32, VPS36, GHITM, EARS2, ZNF286A, PPP2R2A, RANBP9, DCBLD2, WSB1, RPS25, LITAF, GCC2, FRK, HPGD, LTA4H, UBLCP1,
XPO4, APPBP2, YTHDF1, UBE2Z, MRPL3, SIRAL1, GTF2A1, TRIT1, ZNF10, PUS7, BTC, TMEM209, ZNF644, RGPD5, SFPQ, FAM91A1, ZMPSTE24, CLIP1, SNHG5, METRNL, WDFY1, ATF1, PSMA3, MIER1, AASDHPPT,
NSUN2, PRELID3B, ATP13A3, SEC63, FAM185A, GADD45A, FAM204A, SLC39A9, TSFM, NDC80, AGPS, IL23A, ME2, TMPO, CSNK1A1, STX2, TFPI2, YTHDC2, BLOC1S6, UBE2C, ENC1, NDUFA3, ARL17B, ATRN, MAK16,
RPL18, RAB5IF, CDC37L1, CCDC93, CACNG6, UNC119B, WNT10B, COQ10B, COPS5, ZFYVE27, GMCL1, GRPEL2, NOP58, NUP155, CCNL2, SYNRG, SEC11C, MMP7, PHF14, MYOZ2, ARFGEF1, AGAP1, RNF145, RPL12, CD164
